Organism: Homo sapiens
Source: Enrichr library LINCS L1000 Chem Pert
Set type: genes differentially expressed after treatment with a drug or compound
Resource: https://clue.io/

Up-regulated or higher (151):
ABCE1, ACSF2, ACTB, ADAMTS12, ADCY3, ADCYAP1, ADH5, AGPAT3, AKR1C2, AKR7A2, AKT1, AMOT, ANAPC5, ANXA2P1, ANXA2P2, AP3S2, APEH, APIP, ARF4, ATG12, AURKA, B4GALT1, BATF, BIRC2, BLCAP,
BLNK, BLOC1S1, BTD, C11orf58, C21orf91, CAMK2B, CAPN1, CCDC144A, CCNA2, CDC25B, CDK10, CDKN2D, CEP68, CFH, CHD5, CHMP1B, CHRD, CHRM3, CIB2, CLEC4A, CLPX, CLU, CNDP2, CNTN5, COL2A1,
CRHR2, CRYZ, CS, CSF3R, CST8, CXCL10, CYP1A2, CYP2A7P1, CYP46A1, DCLK1, DCPH1, DDR2, DDX4, DNMT3L, DNTTIP2, DPM2, DPYS, DSG2, DST, ECH1, EHD2, EID1, EIF1AX, ENSA, EPN2,
ESR1, ETV2, FADS3, FBXO24, FMO2, FOSL2, FOXI1, FOXO4, FSTL3, GAR1, GLRX, GNL3L, GOLGA2, GTF2F1, HBS1L, HCG4B, HECA, HESX1, HSPA13, HSPH1, HUS1, IDUA, IGF2R, IGFBP1, IGHM,
ING1, INVS, IQGAP1, JPT2, KAT6A, KCNK10, KCNK5, KCNK7, KLF3-AS1, KPNA6, L1CAM, LHCGR, LOXL1, MAP3K7CL, MELK, MIA2, MRPL12, MYLK, NDUFAF5, NKAPD1, NPAS1, NRG1, PAK4, PKLR, PKP3,
PLCB3, PLS1, PMM2, PXMP2, RNF34, RNH1, RPL18, RTCB, SHC1, SLC38A6, SNX6, SOX11, SPACA9, SPRED2, STIMATE, SUGCT, SYNRG, TP53BP1, TRIM13, UGDH, VWA7, WDTC1, WNT7A, ZC3H7B, ZNF586,
ZWINT

Down-regulated or lower (155):
ABHD2, ABHD5, ACAT1, ACSM1, ACTB, ADAM22, AGFG1, AIF1, ALCAM, ALDOB, AMH, ANKEF1, ANO10, ANXA2P3, APBA2, APC2, APOOL, ARF1, ARFIP1, ARL1, ASCL1, ASIC4, ASMT, ASNS, ASTN1,
ATG2B, ATOX1, ATP2B2, ATP2C1, ATP6V1D, ATP8B4, ATXN2L, BAHCC1, BBS4, BCAR3, BCKDHB, BCL6, BCLAF1, C22orf31, C2CD5, CABIN1, CAPN2, CASP2, CBS, CD177, CD320, CD3E, CD8B, CDC25A, CDC40,
CDK7, CEP85, CFLAR, CHI3L1, CHMP6, CMA1, CNOT4, CPNE6, CSH1, CTNS, CTTN, DCTN1, DHODH, DICER1, DNAH3, DOCK9, DOT1L, DPP6, DSCC1, E2F3, EED, EIF3H, EIF4EBP1, ELP1, EPS8L1,
ESRRA, EXTL1, FAM117A, FBN1, FCGR2C, FER1L4, FGF2, FOLH1, FOLR1, FRMD4B, FTCD, FYN, GABBR1, GABRG2, GABRQ, GART, GAS7, GFRA3, GH2, GIP, GOLGA6A, GPC4, GPER1, GRAMD4, GRIA3,
GRIK3, GUCY1A2, H3-3B, HLA-DRA, HNRNPL, HPGDS, IKBKE, INTS13, KIAA0753, KIF14, KIF18B, KXD1, LPGAT1, LRP10, MACF1, MEST, MRPL19, NPM1, NRAS, NRIP3, NT5DC2, NUP133, PAICS, PECR, PLK1,
POLD4, POP4, PRKACA, PSMG1, RAB27A, RAB3GAP1, RFC2, RFX5, RPS6, RRP8, RRS1, SHLD2, SINHCAF, SIRAL2, SLC19A4P, SLC45A2, SLF2, SMNDC1, ST3GAL5, TBX19, TCERG1, TJP1, TRAM2, TRIB1, TSPAN4,
UBE3C, ZMYM2, ZSCAN12, ZSCAN16, ZYX

Gene list: CPC010 MCF7 24H-geldanamycin-10.0
